# CTPS1

Organism: Homo sapiens
Source: Harmonizome dataset CM4AI KOLF21J CRISPRi Gene Perturbation Atlas
Set type: gene perturbation
Association: gene-gene perturbation associations by differential expression of gene A following perturbation of gene B
Measurement: gene expression by RNA-seq

CTP synthase 1. This gene encodes an enzyme responsible for the catalytic conversion of UTP (uridine triphosphate) to CTP (cytidine triphospate). This reaction is an important step in the biosynthesis of phospholipids and nucleic acids. Activity of this proten is important in the immune system, and loss of function of this gene has been associated with immunodeficiency. Alternative splicing results in multiple transcript variants. [provided by RefSeq, Jul 2014] (NCBI Entrez Gene Database, 1503)

Increased expression (177):
SHC1, SLC35D3, PTGER4, HAO2, TDRD9, TMEM212, OTOF, RGPD4, IRF2BP1, DDTL, EDN3, URB1, XKRX, OXT, CLCA2, HSPB9, C2CD4B, IL16, IGIP, ZBTB7B, OR11A1, OR4D1, SLC22A25, DRC7, GOLGA8M,
WDR87, FCRL5, DSCC1, TLR1, GRXCR1, OR2A25, SIM2, CXCL11, IZUMO1, CD79A, OLAH, IRF5, CLDN9, DPF3, OR2B6, OR1A1, UGT1A8, FGL2, PKP1, CELF3, GPR55, RASL10A, PDE6A, ZNF287, GGCT,
FABP9, FAM153A, ASB10, APLN, PRR18, HBG2, PDE4D, OR1R1, MT3, GIPC3, HBG1, NSG2, DIPK2B, BNIP5, FLACC1, NFILZ, GARIN6, LOC124903233, NOTCH2NLB, SMIM47, TEX53, MLN, TFF2, IQCF1, SLC12A3,
TRAPPC3L, PIWIL1, CLDN24, GLIPR1L2, NR0B1, C7orf57, UGT2B4, CLEC17A, IL1R2, TIMD4, ASIC3, ZNF687, KHDC1L, IMPG2, TMEM196, DNAAF19, GALNTL5, PYHIN1, PHOSPHO1, FCN1, TBC1D26, C5AR2, MAEL, FUT1, AQP10,
FGF11, KCNJ16, WFDC10A, ZBED5, ANKRD2, TEX38, SMG7, GPRC5D, MYF6, OTC, AQP7, TTC24, PLA2G5, GAS2L2, TPD52L1, SH2D1A, DLX3, IL9R, CCDC106, THBD, NIPAL4, PKDREJ, CDHR5, NOX1, QNG1,
CXCR5, ARR3, SERPINC1, CACNG3, WT1, GNRHR, MTHFS, EFTUD2, EDDM3A, C9orf152, UBE2C, TRIM77, SP7, GABRA6, VAMP1, GYPB, NEU4, SALL2, HSD3B2, KRT77, HIC1, GPAT2, SPAG8, FAM161B, PRR22,
ITIH2, LUZP4, CLCN5, PRSS21, ZBTB10, TMEM215, PDLIM4, NTMT2, TMEM127, TIFA, DIAPH1, MED1, RIPPLY2, IQCN, SMAD3, CCDC122, MRPL23, CATSPER4, RMDN3, PEX2, KRABD5, ESPN, SLC7A14, GPATCH1, RTN4R,
COL4A5, DDB1

Decreased expression (110):
LOC114841035, SYTL3, TRPM1, RPS6KA5, TNS4, DRP2, F7, GCKR, OLIG3, SYCP3, KCNE2, KLHDC8B, SULT6B1, BCAS1, SYTL4, SAE1, FLT1, UPP2, RPL34, RSPH1, CTPS1, SLC46A2, NPPC, PABPC1L2A, GCSAM,
AANAT, KY, GON7, CPLANE1, H2BC12, GARIN1A, TAS1R1, RSPH14, ZNF575, CHRNE, ZNF14, AACS, ENPP5, HMGCLL1, HRH4, GPR75, CLDN3, TNFRSF13B, LAMP3, DENND4A, KLK6, ZFP92, PROK2, KLK14, ZNF704,
CEBPB, DDB2, RRH, ALOXE3, AQP4, AGXT2, FAM177B, FAM209B, BTNL2, TF, CLPSL1, KCNJ10, ROM1, RAD9B, GSDMA, SLC30A10, ETHE1, COCH, CAMSAP1, B4GALNT1, SOSTDC1, ADCY8, TAF9, ARHGAP44, ITSN2,
LRRC8B, RXFP1, ADPGK, MSR1, ARHGAP1, NAALADL2, ZNF830, PVALEF, DENND11, ZNF138, TTLL1, MTHFD2L, IGFBP3, RBP2, SETMAR, SCN2A, H1-5, KDSR, CLSPN, ZNF248, SYNRG, RNF38, RPSA, DCLRE1C, KIF2A,
MFF, IFT70A, LTBP2, PROB1, CHD8, AURKB, TUFT1, LRRC38, TTLL9, SLC35G1
